Compound: flumequine
Species: Homo sapiens
Database: DSigDB
Evidence: expression signature from Connectivity Map microarrays

Down in HL60 cells (21):
- NBPF9 (NBPF member 9)
- RANBP6 (RAN binding protein 6)
- LIMS1 (LIM zinc finger domain containing 1)
- TBPL1 (TATA-box binding protein like 1)
- CTH (cystathionine gamma-lyase)
- ZNF217 (zinc finger protein 217)
- NBPF15 (NBPF member 15)
- NBPF12 (NBPF member 12)
- MIR21 (microRNA 21)
- ADD3 (adducin 3)
- SEC63 (SEC63 protein translocation regulator)
- VMP1 (vacuole membrane protein 1)
- RAP2C (RAP2C, member of RAS oncogene family)
- NBPF7P (NBPF member 7, pseudogene)
- FAR2 (fatty acyl-CoA reductase 2)
- RECQL (RecQ like helicase)
- NBPF10 (NBPF member 10)
- NBPF8 (NBPF member 8)
- NBPF11 (NBPF member 11)
- TUBGCP3 (tubulin gamma complex component 3)
- HNRNPA3 (heterogeneous nuclear ribonucleoprotein A3)

Up in MCF7 cells (1):
S100A8

Down in PC3 cells (1):
MET
